CRCGN015_MCF10A.WT.HP_24H:N01
Homo sapiens, Harmonizome dataset Carcinogenome Chemical Perturbation Carcinogenicity Signatures

propyleneimine 104.79 um perturbation at 24 h in MCF10A.WT.HP (Carcinogenome)

Set type: small molecule perturbation
Association: gene-small molecule perturbation associations by differential expression of gene following small molecule perturbation
Measurement: gene expression by L1000 assay

Increased expression (9):
KLHL21, AGR2, TIMM22, PPOX, CNPY3, PKN1, CLNS1A, DNAAF2, RSF1

Decreased expression (20):
MSMO1, BASP1, MRPS16, ASCC1, RNF167, DNAJA3, PARN, MICU1, PNPLA3, TEX10, C8B, SLC17A2, COG7, ITIH3, SGPP2, UPB1, NDST2, PPP3CB, TMEM254, PAM16
